Organism: Homo sapiens
Source: Harmonizome dataset LINCS L1000 CMAP CRISPR Knockout Consensus Signatures
Set type: gene perturbation
Association: gene-gene associations by differential expression of gene A following perturbation of gene B
Measurement: gene expression by L1000 assay

Increased expression (250):
RPS4Y1, CPVL, BIRC5, KIF20A, DCXR, FABP7, KDM5D, DLGAP5, CST3, PLK1, BMP4, EIF1AY, ANXA6, AURKB, NUSAP1, PSRC1, FGFR3, NPY, NME4, RPA3, SRC, CCNA2, HLA-DPA1, CCNF, AURKA,
DLK1, H2AX, OIP5, GPX3, LMNB1, ENO2, NT5DC2, PCP4, NELL2, RNASEH2A, CHKB, MYBL2, KIF1B, MYO5C, PIMREG, ALDOA, KIF14, NPTX2, TBC1D16, NRGN, TOP2A, SLC37A4, PIP4K2B, ICMT, ARID4A,
IFRD2, MRPL12, CCNB2, ITGAE, LMNB2, ABCB6, KIF15, COQ2, KIF18B, USP1, NDRG3, THYN1, EXOSC4, TRMT5, MAD2L1, ACTC1, LIG1, LSM2, C7, CDC42BPB, UBP1, CDCA3, GSTA4, AMD1, BUB1,
SPC25, CTSK, GTSE1, TMEM38B, H1-10, TARDBP, SLC25A11, UGT2B28, ZNF274, COPS4, TGM2, B3GNT1, CRIP2, ADISSP, POLR2L, NUDT9, SUB1, NR2F1, LBR, POLE2, CDKN3, NCAPD3, CADPS2, SAC3D1, ATP5F1D,
KIF11, PKM, SRM, IMPA2, POLD2, STUB1, ELN, CYBRD1, SV2A, NTS, PRKAR2B, DGKZ, PAK1, FOXM1, MAGED1, TMEM158, ENTPD6, HYOU1, KIF4A, HMMR, COPS7A, IMPDH2, FLOT2, HACD1, HPF1,
HAUS4, PRMT1, POLA2, CA9, USP7, TRIM28, BATF3, FCER1A, TRIB2, FASN, CENPF, ABCE1, CAD, ELP5, SNRPB, ALDH1A2, TRAPPC4, UBE2C, SLC2A4RG, APMAP, TMT1A, SIRT3, PSMB6, TOP2B, G6PD,
TGFB1, SUMO3, IQGAP2, TPI1, CSGALNACT1, SORD, NHERF1, DTYMK, NEFH, CDC20, RNPS1, LGALS2, MSL1, PAFAH1B3, NMU, VWA1, SUCLA2, PDLIM7, PPP3CB, AKR7A2, OBSL1, ASPM, DCPS, IDH2, RERE,
ASF1B, BCAT2, NEK2, FXYD6, FBXO5, CETN2, STMN1, TMEM135, CDC42EP4, TACC3, EHBP1L1, SKIC8, MAP3K5, SIVA1, MRTFB, DAG1, FAAP100, ADO, CIRBP, ELOVL6, PRCP, CEP55, ALDOC, NAGA, ABHD10,
NEIL3, NUDCD3, LAGE3, TTC3, LAPTM4B, CBX3, AP1S2, RNASE6, SMARCA1, UBE2S, PRC1, RPS6KC1, DNASE1L3, KDELR2, NSL1, CUX2, TEAD4, DDHD2, BCL7B, EFHD2, WWTR1, DNMT3B, TMEM106C, ID1, PER3,
TARP, HADHA, SMCO4, SVIL, GPD1L, SSRP1, DEPDC1, CPNE1, SEPHS1, NQO2, LST1, MRPL20, MRPL3, MS4A6A, CENPX, GNAO1, PRUNE1, ANO10, GSTM2, CSK, ARCN1, ALG8, EMC9, ARMCX2, SPDL1

Decreased expression (248):
IFI27 MX1 SCGB1D2 XIC IFI44L IFI6 ISG15 SCGB2A2 HSPA1A CXCL8 IFIT1 HMOX1 SERPINB2 KRT14 PERP IFIT3 ISG20 TRIM22 CDKN1A SCGB2A1 RSAD2 DSP MT1X TXLNA ATF3
KRT5 TUBB2A ECM1 ADIRF KRT6B GABRP TFPI2 CA2 TIPARP KRT6A AREG HSPA2 BTG1 INHBA ANXA1 FN1 IRF9 CD55 SAT1 MCL1 ASS1 CEACAM7 AMIGO2 MT1F KLK10
NT5E S100A14 ADM KRT23 HERC6 SLC30A1 OAS2 S100A9 TRIM29 KLHL24 CXCL5 HERPUD1 SWAP70 S100A8 GRB7 CPM CXCL2 SPINK1 PELI1 IRF7 CHAC1 MVP SNAI2 KRT15 GREM1
TUFT1 MAP1LC3B NEAT1 MT1E CA12 RND3 EIF2S3 KLF6 S100A11 MIR22HG MYO1B IFI44 APOD SPRR1B EFNA1 FADS3 ASNS MT1G CYP4B1 RIGI KLF4 S100A10 IL1A IRS2 CSTA
DSG3 FXYD3 DNAJB9 HSPA6 DNAJB2 TNFRSF10B ABCA8 GPNMB UXT ZNF281 EZR NPEPL1 RGCC STC2 SERPINA5 CRABP1 USP18 MX2 TNFSF10 BSDC1 CLDN7 RELB SERPINB1 SHC1 RALA
HLA-B SAMD9 RFTN1 SFN IFIH1 MME FABP5 MKNK2 EMP1 BCAS1 MAF SLC12A2 FCGBP FNDC3B DDIT3 IKBKE SLC31A2 MT1H PMAIP1 IGF2R ARHGEF2 SPON2 OAS3 AQP3 SPRR2B
UPP1 CTSA CXADR SQSTM1 TAP1 BTG2 HSP90AA1 GSDMB SOD2 PLS3 SERPINB5 CNOT4 IL6 DNAJA3 HBP1 DAXX VAMP8 GRN RRAGC TACSTD2 EFHD1 TMEM176B EGFL6 SLC2A6 GABARAPL1
PARP12 POU2AF1 IL1RN XAF1 CCN2 NPIPB3 DUSP10 GADD45A UBE2L6 KRT16 CXCL14 IL1R1 IER5 ZDHHC11 PPP1R15A F13A1 MKNK1 GLRX MMP11 IL17RB EDN3 SOX4 ABCA1 RNASE1 SLC39A8
FTH1 BLNK DCN RHCG WDTC1 FKBP11 SLPI RTCA C3 SCD5 SP110 TSPAN1 DDX21 YBX3 WSB1 RGS16 CNIH4 IL1B SH3GLB1 OSR2 PLAAT3 LUM PLAU IFI16 MUC2
IRF6 THBS1 DIO1 HSPB8 CTTN MFAP5 PKP1 INPP4B HBEGF REL BTG3 IFIT2 NUPR1 C1S CCNG2 MICB SPAG9 VTCN1 MT1HL1 SERPINA1 MBNL2 SPRR1A ARNT2

Gene list: CEACAM18
CEA cell adhesion molecule 18 (NCBI Entrez Gene Database, 729767)
Link: https://ncbi.nlm.nih.gov/gene/729767
